Gene set: 5186324-900
Species: Homo sapiens
Database: Harmonizome dataset CMAP Signatures of Differentially Expressed Genes for Small Molecules
Set type: small molecule perturbation
Association: gene-small molecule associations by differential expression of gene following small molecule perturbation
Measurement: gene expression by microarray

Increased expression (100):
- HNMT (histamine N-methyltransferase)
- LSM14A (LSM14A mRNA processing body assembly factor)
- SLC22A4 (solute carrier family 22 member 4)
- PRKAR1B (protein kinase cAMP-dependent type I regulatory subunit beta)
- ZNF365 (zinc finger protein 365)
- GBP2 (guanylate binding protein 2)
- ARHGDIG (Rho GDP dissociation inhibitor gamma)
- EN2 (engrailed homeobox 2)
- CDC42EP2 (CDC42 effector protein 2)
- RASA2 (RAS p21 protein activator 2)
- MRPL44 (mitochondrial ribosomal protein L44)
- CYP1A1 (cytochrome P450 family 1 subfamily A member 1)
- APBB2 (amyloid beta precursor protein binding family B member 2)
- EIF2S2 (eukaryotic translation initiation factor 2 subunit beta)
- NDUFAF7 (NADH:ubiquinone oxidoreductase complex assembly factor 7)
- EXOC7 (exocyst complex component 7)
- MCM3AP (minichromosome maintenance complex component 3 associated protein)
- FRS2 (fibroblast growth factor receptor substrate 2)
- GNG4 (G protein subunit gamma 4)
- ELOA2 (elongin A2)
- SNAPC3 (small nuclear RNA activating complex polypeptide 3)
- AKAP13 (A-kinase anchoring protein 13)
- ZNF562 (zinc finger protein 562)
- UBIAD1 (UbiA prenyltransferase domain containing 1)
- PLK4 (polo like kinase 4)
- SPRED2 (sprouty related EVH1 domain containing 2)
- ZNF350 (zinc finger protein 350)
- TM2D1 (TM2 domain containing 1)
- APBB3 (amyloid beta precursor protein binding family B member 3)
- GRM8 (glutamate metabotropic receptor 8)
- NBL1 (NBL1, DAN family BMP antagonist)
- LONP2 (lon peptidase 2, peroxisomal)
- HFE (homeostatic iron regulator)
- VAC14 (VAC14 component of PIKFYVE complex)
- ZNF767P (zinc finger family member 767, pseudogene)
- FAS (Fas cell surface death receptor)
- PPP4R3B (protein phosphatase 4 regulatory subunit 3B)
- SIX1 (SIX homeobox 1)
- PDK2 (pyruvate dehydrogenase kinase 2)
- TAOK1 (TAO kinase 1)
- C5 (complement C5)
- GPATCH2L (G-patch domain containing 2 like)
- PGAP1 (post-GPI attachment to proteins inositol deacylase 1)
- SMTN (smoothelin)
- APAF1 (apoptotic peptidase activating factor 1)
- CXCL8 (C-X-C motif chemokine ligand 8)
- CTNND2 (catenin delta 2)
- FADS3 (fatty acid desaturase 3)
- TIMM50 (translocase of inner mitochondrial membrane 50)
- EIF4G2 (eukaryotic translation initiation factor 4 gamma 2)
- CYLC1 (cylicin 1)
- PTP4A3 (protein tyrosine phosphatase 4A3)
- EIF2AK1 (eukaryotic translation initiation factor 2 alpha kinase 1)
- ZMYM5 (zinc finger MYM-type containing 5)
- SUGP1 (SURP and G-patch domain containing 1)
- ENTPD5 (ectonucleoside triphosphate diphosphohydrolase 5)
- LHX6 (LIM homeobox 6)
- FGF23 (fibroblast growth factor 23)
- LNPEP (leucyl and cystinyl aminopeptidase)
- TPTE (transmembrane phosphatase with tensin homology)
- GLI3 (GLI family zinc finger 3)
- FBXL18 (F-box and leucine rich repeat protein 18)
- RUNDC3B (RUN domain containing 3B)
- REPS1 (RALBP1 associated Eps domain containing 1)
- USP34 (ubiquitin specific peptidase 34)
- CYP1B1 (cytochrome P450 family 1 subfamily B member 1)
- INPP4A (inositol polyphosphate-4-phosphatase type I A)
- WWOX (WW domain containing oxidoreductase)
- FLCN (folliculin)
- PHACTR4 (phosphatase and actin regulator 4)
- VIPR1 (vasoactive intestinal peptide receptor 1)
- MUC1 (mucin 1, cell surface associated)
- CCDC28B (coiled-coil domain containing 28B)
- PIP4K2B (phosphatidylinositol-5-phosphate 4-kinase type 2 beta)
- SIAH1 (siah E3 ubiquitin protein ligase 1)
- GAMT (guanidinoacetate N-methyltransferase)
- CDKL3 (cyclin dependent kinase like 3)
- GID4 (GID complex subunit 4 homolog)
- HIPK2 (homeodomain interacting protein kinase 2)
- IRF6 (interferon regulatory factor 6)
- KDM5A (lysine demethylase 5A)
- OVGP1 (oviductal glycoprotein 1)
- TLN1 (talin 1)
- MTCL1 (microtubule crosslinking factor 1)
- EVA1B (eva-1 homolog B)
- DIMT1 (DIM1 rRNA methyltransferase and ribosome maturation factor)
- RNF24 (ring finger protein 24)
- RRP1B (ribosomal RNA processing 1B)
- PDE12 (phosphodiesterase 12)
- LOC100287590
- FOXJ3 (forkhead box J3)
- FURIN (furin, paired basic amino acid cleaving enzyme)
- LILRB2 (leukocyte immunoglobulin like receptor B2)
- ZNF227 (zinc finger protein 227)
- MAFB (MAF bZIP transcription factor B)
- PDLIM5 (PDZ and LIM domain 5)
- SEMA3F (semaphorin 3F)
- ARAP1 (ArfGAP with RhoGAP domain, ankyrin repeat and PH domain 1)
- THBS3 (thrombospondin 3)
- ENGASE (endo-beta-N-acetylglucosaminidase)

Decreased expression (98):
- BBC3 (BCL2 binding component 3)
- NPTX1 (neuronal pentraxin 1)
- C14orf93 (chromosome 14 open reading frame 93)
- UNC119 (unc-119 lipid binding chaperone)
- LRRC37A2 (leucine rich repeat containing 37 member A2)
- GNA14 (G protein subunit alpha 14)
- DSPP (dentin sialophosphoprotein)
- RHOBTB2 (Rho related BTB domain containing 2)
- GHR (growth hormone receptor)
- ARHGAP10 (Rho GTPase activating protein 10)
- LHX1 (LIM homeobox 1)
- CRIP1 (cysteine rich protein 1)
- USP27X (ubiquitin specific peptidase 27 X-linked)
- TRAPPC14 (trafficking protein particle complex subunit 14)
- B4GALT2 (beta-1,4-galactosyltransferase 2)
- TMEM209 (transmembrane protein 209)
- DMTN (dematin actin binding protein)
- SLC6A9 (solute carrier family 6 member 9)
- DYRK3 (dual specificity tyrosine phosphorylation regulated kinase 3)
- CPPED1 (calcineurin like phosphoesterase domain containing 1)
- CHML (CHM like Rab escort protein)
- LYPD1 (LY6/PLAUR domain containing 1)
- EMID1 (EMI domain containing 1)
- GTF2I (general transcription factor IIi)
- ABCA11P (ATP binding cassette subfamily A member 11, pseudogene)
- SLC12A6 (solute carrier family 12 member 6)
- F8 (coagulation factor VIII)
- C11orf68 (chromosome 11 open reading frame 68)
- ZCWPW1 (zinc finger CW-type and PWWP domain containing 1)
- AZI2 (5-azacytidine induced 2)
- ALOX12P2 (arachidonate 12-lipoxygenase pseudogene 2)
- UBQLN4 (ubiquilin 4)
- CLN6 (CLN6 transmembrane ER protein)
- ANPEP (alanyl aminopeptidase, membrane)
- SEMA4D (semaphorin 4D)
- BAHCC1 (BAH domain and coiled-coil containing 1)
- H2AC13 (H2A clustered histone 13)
- SCN1B (sodium voltage-gated channel beta subunit 1)
- A4GALT (alpha 1,4-galactosyltransferase (P1PK blood group))
- TMUB2 (transmembrane and ubiquitin like domain containing 2)
- EEF2KMT (eukaryotic elongation factor 2 lysine methyltransferase)
- FOSL1 (FOS like 1, AP-1 transcription factor subunit)
- DRC8 (dynein regulatory complex subunit 8)
- TOP6BL (TOP6B like initiator of meiotic double strand breaks)
- INCENP (inner centromere protein)
- PROCR (protein C receptor)
- DNALI1 (dynein axonemal light intermediate chain 1)
- PTDSS2 (phosphatidylserine synthase 2)
- SLC38A12 (solute carrier family 38 member 12)
- PCDHA5 (protocadherin alpha 5)
- HYI (hydroxypyruvate isomerase (putative))
- HOXC8 (homeobox C8)
- PELI1 (pellino E3 ubiquitin protein ligase 1)
- LOC257152
- KRT15 (keratin 15)
- PCDHB13 (protocadherin beta 13)
- VAV1 (vav guanine nucleotide exchange factor 1)
- ZNF665 (zinc finger protein 665)
- LMBR1L (limb development membrane protein 1 like)
- EYA3 (EYA transcriptional coactivator and phosphatase 3)
- FLJ22184
- RAB35 (RAB35, member RAS oncogene family)
- GDAP1 (ganglioside induced differentiation associated protein 1)
- PPP2R3B (protein phosphatase 2 regulatory subunit B''beta)
- SUV39H2 (SUV39H2 histone lysine methyltransferase)
- ARHGAP45 (Rho GTPase activating protein 45)
- MMP15 (matrix metallopeptidase 15)
- STX5 (syntaxin 5)
- PMP22 (peripheral myelin protein 22)
- ZDHHC11 (zDHHC palmitoyltransferase 11)
- BMP4 (bone morphogenetic protein 4)
- WDR91 (WD repeat domain 91)
- TUT1 (terminal uridylyl transferase 1, U6 snRNA-specific)
- CPSF7 (cleavage and polyadenylation specific factor 7)
- BICRA (BRD4 interacting chromatin remodeling complex associated protein)
- MON1B (MON1 vesicular trafficking associated B)
- DAPP1 (dual adaptor of phosphotyrosine and 3-phosphoinositides 1)
- SCYL2 (SCY1 like pseudokinase 2)
- ZNF34 (zinc finger protein 34)
- ZNF668 (zinc finger protein 668)
- ZNF675 (zinc finger protein 675)
- TNFSF13 (TNF superfamily member 13)
- FAM86C1P (family with sequence similarity 86 member C1, pseudogene)
- C5AR2 (complement C5a receptor 2)
- GPATCH3 (G-patch domain containing 3)
- GIT1 (GIT ArfGAP 1)
- ABHD17B (abhydrolase domain containing 17B, depalmitoylase)
- RAPSN (receptor associated protein of the synapse)
- TRAF2 (TNF receptor associated factor 2)
- ZNF516 (zinc finger protein 516)
- ATG2B (autophagy related 2B)
- NUP42 (nucleoporin 42)
- GPR37L1 (G protein-coupled receptor 37 like 1)
- FAM30A (family with sequence similarity 30 member A)
- NAG18
- ETAA1 (ETAA1 activator of ATR kinase)
- DZANK1 (double zinc ribbon and ankyrin repeat domains 1)
- HIRA (histone cell cycle regulator)
